BRD-K84450674_-666_A375_6.0_h_10.0_um
Homo sapiens, Harmonizome dataset LINCS L1000 CMAP Signatures of Differentially Expressed Genes for Small Molecules

Set type: small molecule perturbation
Association: gene-small molecule associations by differential expression of gene following small molecule perturbation
Measurement: gene expression by L1000 assay

Increased expression (28):
BTG1, ENO1, CD24, ACAA2, TLR4, XBP1, S100A10, HMOX1, COL6A3, AKR1C3, HERPUD1, NEAT1, CD36, CTSZ, CPA3, 1060P11.3, SPOCK1, SLC2A3, SRC, TPD52L1, MMP12, DDC, LGALS1, GSE1, TM4SF1,
TSPYL5, PBX1, MAP7

Decreased expression (19):
ENPP2, GAS6, SLPI, TMSB15A, SERPING1, CFH, DNTTIP2, MAN1A1, ASS1, CCDC86, KIF14, SYT1, MECOM, IL1R1, TCIM, NAT1, SLIT2, TGFBR2, F2RL1
